# CPC006 PC3 24H-dexamethasone-10.0

Organism: Homo sapiens
Source: Enrichr library LINCS L1000 Chem Pert
Set type: genes differentially expressed after treatment with a drug or compound
Resource: https://clue.io/

Up-regulated or higher (14):
ADH5 GYPA HS3ST3A1 CRYGB GNG13 CRYGA CCNB2 AP3S2 MACF1 EIF3M ZNF132 ALDH18A1 ARHGAP32 ACAA2

Down-regulated or lower (23):
- CD59 (CD59 molecule (CD59 blood group))
- ADD3 (adducin 3)
- DLEC1 (DLEC1 cilia and flagella associated protein)
- CCND1 (cyclin D1)
- CALU (calumenin)
- ATF1 (activating transcription factor 1)
- AURKA (aurora kinase A)
- HTR2C (5-hydroxytryptamine receptor 2C)
- ZNF329 (zinc finger protein 329)
- APOE (apolipoprotein E)
- KIF18B (kinesin family member 18B)
- CDK13 (cyclin dependent kinase 13)
- ACSBG1 (acyl-CoA synthetase bubblegum family member 1)
- HNRNPH3 (heterogeneous nuclear ribonucleoprotein H3)
- GAR1 (GAR1 ribonucleoprotein)
- LDLRAP1 (low density lipoprotein receptor adaptor protein 1)
- DIPK2B (divergent protein kinase domain 2B)
- CAT (catalase)
- GP2 (glycoprotein 2)
- ADAMTS7 (ADAM metallopeptidase with thrombospondin type 1 motif 7)
- ACAA2 (acetyl-CoA acyltransferase 2)
- ITM2B (integral membrane protein 2B)
- ADCK2 (aarF domain containing kinase 2)
